Rna-Seq Lung E18 GSE146915 1
Mus musculus, Enrichr library RNAseq Automatic GEO Signatures Mouse

Study: GSE146915
Set type: genes differentially expressed between conditions of a GEO RNA-seq study

Up-regulated or higher (249):
Sel1l3, Mdc1, Zranb3, Cracd, Slc9a5, Slc41a1, Col9a3, Gm7336, Fancm, Tbc1d24, Slc4a3, Txnrd1, St7, Accs, Cc2d2a, Krabd3, Gli3, Wdhd1, Egfl6, Patz1, Zfp523, Mex3a, Nkx2-1, Sox12, Acot1,
Wdr86, Fbn2, Slco4c1, Atad5, Cacnb2, Ajm1, Abtb2, Pcsk6, Kifc2, Ogdhl, Rps6ka6, Hmg20a, Atat1, Xlr3b, Zfp326, Ssc4d, Slc8a3, Epcam, Mbtd1, Mtif2, Kif3c, Spred3, Tia1, Creld1, Fcho1,
Caprin2, Bmp1, 2700099C18Rik, Tbc1d23, Sema4f, Ctc1, Tbx20, Zfp462, Scpep1, Taf9, Efna4, Zfp184, Rtl5, Foxp2, Cdh2, Abi3bp, Lig1, Guf1, Rspo2, Slc25a20, Tafa2, Adam12, Rad54b, Zfp608, Col27a1,
Adgrl1, Mettl27, Tmem132a, Gtf2h2, Fgfr2, Tet1, Zfp663, Haus8, Metap1d, Six5, Adamts18, Dmc1, Gm8108, Cachd1, Neil3, Nfatc4, Ppp4r1l-ps, Gm12070, Inpp4b, Rccd1, BC052040, Zfp873, Cpsf1, Cd164l2, Cldn6,
Rbpjl, GM20721, Mmp15, Gins2, 9430015G10Rik, Angptl4, Gm6659, Brca2, Map7d2, Grid2, Cwc27, Uggt2, Hdac6, Fbxo10, Arhgap20, Nipsnap1, Hjurp, Alms1, 4933427D14Rik, Pole, Syt13, Nsun7, Myo5a, Cdh3, Brip1,
Ell3, Lgi3, Epha7, Zfp618, Zbtb12, Ccdc136, Hoxb8, Gm8281, Slc15a2, Rbmx, Atad3a, Col18a1, Rec8, Gm2832, Asz1, GM42742, Armcx1, Rimklb, Abca17, Gnptab, Etv5, Ctnnd2, Dpyd, Iho1, Gprasp1,
Slitrk6, Pcdhb8, St6galnac6, Zcchc3, Pfkm, Zwilch, Fstl4, Kcnc3, Cdt1, Ptprs, Mlxipl, Fam234b, Igf2bp1, Parp1, Aire, Fanca, Ofd1, 2810408A11Rik, Tmem42, Lonrf3, Cntnap1, Xntrpc, Zfta, Xndc1, Dsg2,
Dpep2, Nup155, Sema4g, Nek8, Adamts6, Tk1, Ankrd24, Samd14, Col4a6, Zfhx4, Gm7803, Gprasp2, Slc27a1, Cd276, Magel2, Tgif2, Pkmyt1, Aldh9a1, Ahcyl, Napsa, Ggt5, Atad2, Ddx11, Thbs1, Mast1,
Cux2, Gga2, H1f10, Dctd, Ppp1r14c, Rtkn, Ocrl, Dclk2, Pced1a, Enpp5, Cdh16, Crocc, Col15a1, Col2a1, Scai, Eif2ak4, Slc26a9, Gm14308, Zfhx2, Gas2l3, Fmo4, Ccdc18, Zfp521, Stox2, Pdcd4,
Unc5c, Zc3hav1l, Ticrr, C77370, Nr2f1, Cbx2, Mtx3, Tle2, Ddx39b, Gpr161, Tle6, Zfp781b, Acp6, Rhpn1, Erdr1x, Akap8l, Cpne7, Prr36, Eci2, Pthlh, Rem2, Nectin2, Gm44126, RP24-77E13.10

Down-regulated or lower (249):
9930111J21Rik1, Abhd17c, Ablim1, Adamts2, Adrb1, Ager, Agr3, Aldh1l1, Aldh3a1, Aldh3b1, Alox5, Ank, Anxa1, Anxa2, Aox3, Apoc1, Aqp1, Aqp5, Arhgap22, Arhgef26, Arl4c, Arxes2, Aspn, Atp1a2, B2m,
B3gnt2, Bst2, Ca4, Calcrl, Calm2, Cav1, Cav2, Cavin2, Ccl21a, Ccl6, Cd200, Cdkn2b, Cdo1, Chi3l1, Cimip2b, Clec3b, Clec4a2, Clic3, Clic5, Cmpk2, Cmtm4, Col4a3, Crlf3, Cryab, Cyp4b1,
Cysltr1, Ddx60, Dhx58, Dlk2, Dock8, Dpep1, Dusp14, Egfr, Egln1, Ehd2, Emb, Emp1, Emp2, Epb41l4b, Eya2, Fam174b, Fas, Fbln5, Fcgr1, Fcrl2, Fgf1, Flrt3, Fndc7, Fxyd4, Gbp3,
Gbp6, Gbp7, Gbp9, Gcnt2, Gipc2, Gm28438, Gm5559, Gm9761, Gprc5a, Gpx3, Grem2, H2-T23, Hck, Hdc, Hopx, Hs2st1, Ifi203, Ifi203-ps, Ifi204, Ifi208, Ifi209, Ifi211, Ifi213, Ifi27l2a, Ifi35,
Ifi47, Ifih1, Ifit1, Ifit2, Ifit3, Ifit3b, Ifitm3, Ifngr1, Igfbp6, Igfbp7, Irf7, Irf8, Irf9, Irgm1, Irgm2, Isg15, Itprid1, Kitl, Klf9, Krt19, Krt7, Krt8, Krt80, Lepr, Lgals3,
Lgals3bp, Lgals9, Lims2, Lpl, Lrrc1, Ly6a, Ly6c1, Ly6e, Lyz2, Mab21l4, Mal, Map6, Mgll, Mgp, Mndal, Mrc1, Msln, Myct1, Myo1c, Nabp1, Nbeal2, Nceh1, Nostrin, Nrp2, Nt5e,
Ntn4, Oasl1, Oasl2, Ogn, Pakap, Palmd, Parp14, Pcolce2, Pdpn, Phf11b, Phf11d, Pid1, Plac8, Plac9, Plau, Plpp1, Plscr2, Pltp, Podxl, Pof1b, Ppp1r2, Prickle1, Prr18, Ptpre, Pxdn,
Pmp22, Rapgef4, Rasgrf2, Reps2, Rgcc, Rhof, Rnd1, Rnf144b, Rnf150, Rnf213, Rsad2, Rtkn2, Rtp4, S100a11, Saa3, Scn3b, Scnn1g, Scube2, Selenok, Selenop, Sema3b, Septin4, Septin7, Serpinb6b, Sh2d4a,
Siglecg, Slc10a5, Slc1a1, Slc4a5, Slc52a3, Slc5a1, Slc6a14, Slc7a7, Slco3a1, Slfn5, Slfn8, Smpdl3a, Sp100, Spock2, Srgn, St8sia4, Stat1, Stat2, Stom, Syt2, Sytl2, Tex15, Tgm2, Tinagl1, Tlcd4,
Tm4sf1, Tmcc3, Tmem37, Tor3a, Trim12a, Trim12c, Trim16, Trim3, Trim30a, Trim34a, Tspan12, Tspan13, Uba7, Ugt8a, Unc13d, Usp18, Vnn1, Wars1, Wif1, Wnt3a, Xaf1, Zbtb16, Zfp703, Zfyve21
